# CRCGN014_HEPG2_3H:G14

Organism: Homo sapiens
Source: Harmonizome dataset Carcinogenome Chemical Perturbation Carcinogenicity Signatures
Set type: small molecule perturbation
Association: gene-small molecule perturbation associations by differential expression of gene following small molecule perturbation
Measurement: gene expression by L1000 assay

quinapril 21.47 um perturbation at 3 h in HEPG2 (Carcinogenome)

Increased expression (30):
NUDT9 MLLT11 CCDC92 MSRA CARMIL1 CCNF CIAO3 GSTZ1 PEX11A CBR3 INPP4B CHMP6 CXCL2 GATA3 UBQLN2 CLPX HPRT1 CHN1 DHDDS PRR15L P4HTM NOL3 BORA SORBS3 NOSIP
SAA2 RANBP6 SLC25A14 GALE PFAS

Decreased expression (19):
- ST6GALNAC2 (ST6 N-acetylgalactosaminide alpha-2,6-sialyltransferase 2)
- CDC20 (cell division cycle 20)
- LDHD (lactate dehydrogenase D)
- IARS2 (isoleucyl-tRNA synthetase 2, mitochondrial)
- TRIB3 (tribbles pseudokinase 3)
- SLC7A5 (solute carrier family 7 member 5)
- CASP7 (caspase 7)
- MAPK13 (mitogen-activated protein kinase 13)
- PCNA (proliferating cell nuclear antigen)
- CLTB (clathrin light chain B)
- G3BP1 (G3BP stress granule assembly factor 1)
- CPSF4 (cleavage and polyadenylation specific factor 4)
- TLR4 (toll like receptor 4)
- CCNH (cyclin H)
- CCNB2 (cyclin B2)
- EDN1 (endothelin 1)
- ACAA1 (acetyl-CoA acyltransferase 1)
- TBX2 (T-box transcription factor 2)
- ANKRD10 (ankyrin repeat domain 10)
